Gene set: CPC015 MCF7 6H-geldanamycin-10.0
Species: Homo sapiens
Database: Enrichr library LINCS L1000 Chem Pert
Set type: genes differentially expressed after treatment with a drug or compound
Resource: https://clue.io/

Up-regulated or higher (18):
EPN2, ALG12, CCDC144A, CBLL1, HERC6, ASPN, RITA1, DUSP7, GDI2, TIMP3, RPA2, AP2S1, PLS1, FRS3, C5, COQ8A, ARL4C, ATP6V0C

Down-regulated or lower (4):
- NUDT21 (nudix hydrolase 21)
- CD3E (CD3 epsilon subunit of T-cell receptor complex)
- DPT (dermatopontin)
- BBS4 (Bardet-Biedl syndrome 4)
